Organism: Homo sapiens
Source: CM4AI KOLF21J CRISPRi Gene Perturbation Atlas, Harmonizome

Up-regulated genes (241):
GOLGA8S, PFDN6, PRSS22, NCBP2L, NDRG1, MDFIC2, AOC3, CDH17, MYOM2, RHOJ, ABLIM3, FAM180B, RFC3, OR2I1, OPRL1, CX3CL1, KCNE2, GRAP2, NXPH4, TSPAN8, CGB7, ID4, B3GALT6, CCDC87, SEMA3A,
PTRH2, KCNA7, TRMT44, NTRK1, OLAH, VCPIP1, CYP3A4, TNFSF14, FLI1, FLOT1, TTLL3, SLC15A4, CENPB, TUBA4B, DLL3, LRTM2, TF, RP1L1, SERPINE3, GABRE, DDB1, C1QTNF2, C2CD4B, TSHZ1, CRYBB2,
GDF9, PF4V1, CPZ, TBX3, TCP11, USH1G, RGPD1, HOXC13, ABCG8, CITED1, SYT15B, PI16, HLF, CYP26B1, FAM229A, TEKT1, TTC9B, ZNF84, MYBPHL, YDJC, CRH, DDC, TULP4, TNFRSF13B, TRADD,
ARGFX, C1orf146, POGZ, CELA3B, H2BC12L, ZACN, SPTLC2, ZNF804B, PAQR6, ZNF467, PDZRN4, RHCG, MORN3, AMER2, RRAGB, PRUNE2, ZNF185, SPMIP3, DNAH8, KCNN4, PLA2G2C, GPD1, NOSTRIN, UCP1, CYP3A43,
ABCA4, CXCL16, NAPSA, DDX19A, LMX1B, LOC124903233, TKFC, C10orf90, CHRNG, PATL2, TRPC5OS, MYF6, FIMP1, PLEKHS1, NKX6-2, IGFL4, MLC1, SP140, KRT17, STX3, NTAN1, EDAR, CHIT1, NECAB2, LRRC36,
ACTR3C, NT5DC1, CLIC2, LHX6, APOL6, CHAC1, FAM180A, TAC4, PDE1B, SLC28A1, TMPRSS4, TRIM50, OR2A25, SETD2, IL17REL, CLEC5A, UQCC1, NHLH1, DCT, SMARCC2, CEBPE, ITGAX, FGF6, GOLGA6L4, JCHAIN,
ADGRG7, IREB2, HAS1, MARK4, ENDOU, SLC23A3, SYTL4, RIPK3, SRL, SYT15, SPATA31H1, DEPP1, SST, PCDHGA2, CHM, CCT6B, PAFAH1B2, NLRP14, LRRIQ4, PCDHA8, ADTRP, OLFML1, GBP3, SPINK4, GTF2H2,
PCNX2, RPL3L, RAD21L1, FOXS1, TGM1, PAX2, GTPBP6, BHLHE40, ALDH1L2, HNF4A, FAM222A, SLC2A2, ARSF, SLC5A1, MAGEB17, ASRGL1, ZNF831, C2CD4A, GTF2A1L, MUSK, CYP4A22, SMAD3, DNAAF11, CTCF, CAPN11,
TSPAN32, INSC, PSMC5, PRSS8, ITGA10, TRPC6, MGAT1, PRSS55, SOCS5, DLX3, LRGUK, FBXL8, SAMD15, PTPRG, RNF213, F13A1, B3GNT8, USP50, HAPSTR2, LNX1, DMTN, ZNF436, PCDH12, SH2D7, CAGE1,
F2RL2, OR13G1, PTGER4, FOXA1, MICAL3, SLC25A41, SAPCD2, CA5A, IRGM, PRAP1, TAF1, MYO7A, AVPR1B, SLC22A11, GJC2, DUSP15

Silenced gene: ZDHHC22
